# PI-103 for 6hrs GSE56579 mcf7:224

Organism: Homo sapiens
Source: Enrichr library MCF7 Perturbations from GEO
Set type: genes differentially expressed in MCF7 cells after a perturbation
Resource: http://www.ncbi.nlm.nih.gov/geo/

Up-regulated or higher (369):
LYZL6, ZFP2, TSGA10, SPANXN3, SLU7, DOCK9-DT, SPTBN5, ATOSA, CCNG2, ARHGAP42, TESK2, PRSS27, CFAP53, CENPF, PELI2, LOC283454, TLR3, IFIT1, LCA5, IFT74, CIMAP3, EXPH5, OSR2, SNX33, KDM3A,
PLCB1, RBMY2EP, FRAT2, SLC46A2, GUCY1B2, SOS2, MEIOB, MIR9-2HG, HSD17B2, CYAT1, BCL6, NUDT18, SAMD11, SMC3, KDM7A, DLX5, TP53INP1, IRF5, ARID5B, SIRT4, ZC3H8, SMPDL3A, JMY, PLEKHM3, HINFP,
SLC35E2A, PLSCR4, SPSB3, KLF11, IFNGR1, LINC00165, GDPD4, CCDC121, IFRD1, PDK2, SPDYE5, KIF18A, CCDC77, SLC26A11, STAG2, CCDC85A, VAV3, FZD2, SERPINB7, ARID4A, RFX3, SPATA4, SNHG32, RNF122, LINC00612,
TXNIP, CITED2, RPS6KA5, ARIH2OS, PHF3, ERMAP, C3orf18, THAP8, PIP5K1B, GPM6B, SEPSECS, ULK1, SLC22A15, PRELID3A, CREB3L4, TRIM43, USP27X-DT, UAP1L1, CALCOCO1, ZNF821, LRRN1, ERP27, GAS5, RB1CC1, DNAJC28,
FAM181B, ZNF572, YPEL3, BSN-DT, CCDC146, MXD4, AMIGO1, PHF21B, DCLRE1C, LINC-PINT, TENT5C, BAIAP3, SPSB2, CRIP2, ZNF214, APOC4, ANKRD66, HECA, SMIM14, YPEL2, REPS2, NIPAL3, CTRB1, ZBTB12, LURAP1L,
LINC00886, KANSL1L, RNF44, GPER1, ANKRD1, HMMR, RAB40B, APOLD1, CEP126, TACSTD2, ANKRD12, SIRT1, CCPG1, MXD1, TCP11L2, PDZD9, HSPBAP1, CACNA2D4, ANXA2R, FANK1, RSF1, RNASE4, SWT1, RAB3IL1, ING4,
KCNJ13, UBALD2, LGALS8-AS1, LOC157562, GEM, ZNF571, ZNF112, LOC100507557, ALX1, NTN4, FRMD5, CCDC112, TMEM170B, ACBD5, CD163, DNAAF4, CDKL3, MOB2, DACH1, ZNF280D, ST6GAL2, FAM161B, LRRIQ1, SPATA7, LOC728323,
TRAV12-2, CDC25C, FRAT1, CUZD1, COQ8A, MBNL2, NR1I3, TPPP3, ANOS1, C15orf62, KIF15, LOC100507521, RRAGC, GULP1, P2RX6P, CREBRF, RAB33B, NR1D2, RETREG1, CBX7, PAX6, NEURL2, BTBD8, GDPD1, SLC51B,
DBP, SATB1, FANCD2OS, CCDC28A, AHNAK2, BBS12, SPMIP11, LINC00324, FAM187A, MEIOC, ABTB1, ARHGAP12, CFAP69, BMF, KCNJ5-AS1, GPR146, MYSM1, RTN2, CEMP1, LRRIQ3, BORCS6, KLF15, TMEM238L, PGM2L1, DNM3OS,
TRIM23, UBXN7, LRRC17, GBGT1, ACTA2-AS1, KIF12, NEBL-AS1, DNAJB2, MIS18BP1, VPS37D, WASIR2, PRSS23, KLHL24, EFNA1, DDIT3, PIK3IP1, PIM1, MOSPD2, CHD6, KLF9, LCA5L, CDNF, IGKV1-5, STAG3L4, PIERCE2,
DNAI7, VMAC, ANKRA2, FNDC5, KRCC1, ZNF654, HS1BP3, ZRANB3, CIRSR, NPY1R, KDM5B, GKAP1, XAGE-4, MT1F, KCNMB3, LYST, BRD8, ZFP37, STON1, ZFAND2A, MXI1, RENBP, ABHD4, HEPACAM2, GABARAPL3,
WDR31, POTEG, RNF43, INSR, BEND5, PZP, PINK1, FOXN3, TRIQK, MTTP, NR3C2, AMY1C, CBX3P2, CEP120, ZC2HC1A, LZTFL1, PAIP2B, YPEL5, IL17C, FAM117A, MBTD1, PCAT7, FAM133A, PLAG1, PNRC1,
CHRNB4, CKAP2, ENTREP1, UNC5CL, ATL1, FBXL20, ZFYVE1, RBM43, SNX16, B3GALT4, TTK, ENPP5, CDR1, OTUD1, ZNF33B, ZNF554, GABARAPL1, ST6GALNAC5, DSC2, SAMTOR, N4BP2L1, GTF2IRD1, FBXL16, TRIM63, PAG1,
BEX4, HBP1, FAM47E, CCDC185, NPAS1, FRY, AKAP3, CFAP210, PLPP7, REG1A, SERPINA11, PBXIP1, RBAK, FAM161A, MIEF2, PABPC5, CCDC191, GRB7, ADD3-AS1, DDIT4L, TEX38, PPL, ZKSCAN8, FBXO32, LOC286161,
KCNN2, SPATA17, TFDP2, TTC23L, ZNF19, IQCH-AS1, PTPN20, MT1JP, RHOU, CTSF, EFCAB7, CABCOCO1, PDCD4, CLDN14, TRPS1, TBC1D15, ZNF596, CABLES1, YPEL1

Down-regulated or lower (231):
IER3, SPRY1, CCL22, LINC00880, FLJ25715, FDXACB1, IFNL1, SLC20A1, CYTH4, RAPGEF3, RAB7B, GJC1, NKAPL, TNF, REG3G, LSMEM2, EPHA2, HIVEP3, OR2M2, P2RY6, DUSP2, NAV3, DDX5, KRT6A, NTF3,
ZNF132, LOC645195, FGFBP1, AEN, PAQR9, DLGAP2, CDC42EP2, TMEM132D-AS1, KCNK3, IL4I1, LOC101929412, MARS2, PRM2, LY6G5B, DSG1, GPRIN1, MCL1, CSRNP1, IL12A, ST8SIA1, SPPL2A, MACF1, IL1R2, RGS2, FOSL1,
THBS1, ABCA17P, ZNF547, FPR2, ADARB2-AS1, IL13RA2, TNFAIP3, ASZ1, ADAMTS10, MSMO1, SIGLEC1, SLC7A6, EGR2, CCL2, LINC00663, LZTS1, MIA, PRO0471, CCDC116, MS4A7, ASIC2, ARL4C, XKRX, ENC1, CDKN1A,
LINC00852, HOXA11, HUS1B, FAM43A, PCDHGB4, TNFRSF21, FOS, HRH1, CCL4, JMJD6, CFAP300, MROH5, PAGE5, SLC35G1, P2RY2, RBIS, CTAG1A, CCND1, LIMD1, AOC3, PIK3R3, ZNF469, SOD3, LINC01101, CECR2,
TMEM204, MYORG, RELT, ZNF620, SH3TC1, MAT2A, SPDYE4, GBX2, SPRY4, SYT6, PVR, MPZL3, CXCL8, MFNG, CXCL1, KCNT1, LIPG, YWHAH-AS1, PLK3, GREM1, LOC101929762, DNAI1, RNASEH1, LCN1, CAPN14,
CSF2, SLC35D1, TNS4, ADORA1, HBEGF, TMCO5A, EGR1, GPR32, DUSP5, NOCT, PRSS42P, ARHGDIB, TNFRSF10D, ASB2, ERRFI1, CDC25A, ZACN, C3P1, GSTT4, LY75, HSPA1A, NOG, ZAR1, C20orf173, MYEOV,
PLAUR, LOC102467073, RASL11B, FDCSP, SKP2, LIF, BTG2, KIAA1755, POLR1G, PLAGL2, SNHG7, HK2, MUC7, SLC5A6, SERPINA5, RGS16, MAGEA12, LINC01127, CA6, TNFRSF9, CYP1A1, SYP, IL33R, DPPA2, OR2T5,
PHLDA1, HIC1, YRDC, PHLDA2, SNX22, ARHGAP31, ETV5, DUSP6, BNC1, LOC645984, HSPA2, GINS1, LINC00939, NFYA, MIDN, SALL1, SYNGAP1, CDCP1, LGI1, ANGPTL8, NCOA5, LOC100505841, C1orf74, DKFZP434C153, ISG20L2,
TAFA3, DUSP7, SOX9, MGC12916, PTGER4, MARCHF4, EIF4EBP2, DNAJB1, POLR2D, LDLR, MFSD2A, PPDPFL, ZC3H12A, APRG1, LOC100132014, CXCL2, PMAIP1, IER2, NANOS1, H2AC16, NFKBIE, HAS3, MUCL1, RPRML, PTAFR,
FLJ32742, LOC100130938, RBM14, CD83, LRTM2, TNFRSF6B

Study: GSE56579
